# CPC009 PC3 24H-BRD-K40373196-10.0

Organism: Homo sapiens
Source: Enrichr library LINCS L1000 Chem Pert
Set type: genes differentially expressed after treatment with a drug or compound
Resource: https://clue.io/

Up-regulated or higher (48):
ADCY2, ADH5, AKAP9, AKIRIN2-AS1, AKR1A1, BNC2, CALU, CALY, CBLL1, CDHR1, CLCNKB, EDA, EIF3A, EP300, ERGIC3, ERLIN1, GAPDH, IDH2, INO80B, ISYNA1, KDM4A, KIF2C, LDB3, LOXL1, MAPRE3,
NOX4, NPC1, NPR2, NR0B1, NR0B2, OSBPL7, PKP3, PLPBP, PLXDC1, PMAIP1, PODNL1, PPM1H, PTPRC, RASA1, RFPL2, RGS5, SLC25A13, SMC1A, SNCA, TAFAZZIN, TGM2, TJAP1, TRPM3

Down-regulated or lower (26):
- SLC5A6 (solute carrier family 5 member 6)
- ELK4 (ETS transcription factor ELK4)
- CDC14B (cell division cycle 14B)
- CLEC1B (C-type lectin domain family 1 member B)
- HNRNPH3 (heterogeneous nuclear ribonucleoprotein H3)
- ACSBG1 (acyl-CoA synthetase bubblegum family member 1)
- HNF4A (hepatocyte nuclear factor 4 alpha)
- CNOT4 (CCR4-NOT transcription complex subunit 4)
- OR10J1 (olfactory receptor family 10 subfamily J member 1)
- CRYBB1 (crystallin beta B1)
- SLC25A46 (solute carrier family 25 member 46)
- GIT2 (GIT ArfGAP 2)
- COIL (coilin)
- PHGDH (phosphoglycerate dehydrogenase)
- INPP1 (inositol polyphosphate-1-phosphatase)
- CAPN9 (calpain 9)
- ANKRD36BP2 (ankyrin repeat domain 36B pseudogene 2)
- NR1H2 (nuclear receptor subfamily 1 group H member 2)
- ALDOA (aldolase, fructose-bisphosphate A)
- ATF1 (activating transcription factor 1)
- CCL8 (C-C motif chemokine ligand 8)
- KIFBP (kinesin family binding protein)
- SPAG7 (sperm associated antigen 7)
- ATRX (ATRX chromatin remodeler)
- CHD3 (chromodomain helicase DNA binding protein 3)
- BHMT2 (betaine--homocysteine S-methyltransferase 2)
